Organism: Homo sapiens
Source: Enrichr library LINCS L1000 Chem Pert
Set type: genes differentially expressed after treatment with a drug or compound
Resource: https://clue.io/

Up-regulated or higher (72):
- ACKR4 (atypical chemokine receptor 4)
- ACTB (actin beta)
- ADAM20 (ADAM metallopeptidase domain 20)
- ADCYAP1 (adenylate cyclase activating polypeptide 1)
- ADH5 (alcohol dehydrogenase 5 (class III), chi polypeptide)
- AK2 (adenylate kinase 2)
- AKR1C3 (aldo-keto reductase family 1 member C3)
- AKR7A2 (aldo-keto reductase family 7 member A2)
- AKT1 (AKT serine/threonine kinase 1)
- ALMS1 (ALMS1 centrosome and basal body associated protein)
- AMACR (alpha-methylacyl-CoA racemase)
- ANKMY1 (ankyrin repeat and MYND domain containing 1)
- ANXA2P1 (annexin A2 pseudogene 1)
- APMAP (adipocyte plasma membrane associated protein)
- APOE (apolipoprotein E)
- ARHGAP11A (Rho GTPase activating protein 11A)
- ARID5B (AT-rich interaction domain 5B)
- ASRGL1 (asparaginase and isoaspartyl peptidase 1)
- BAG4 (BAG cochaperone 4)
- BHLHE40 (basic helix-loop-helix family member e40)
- CALCRL (calcitonin receptor like receptor)
- CALM1 (calmodulin 1)
- CBLL1 (Cbl proto-oncogene like 1)
- CDC20 (cell division cycle 20)
- CDC25B (cell division cycle 25B)
- CDCA4 (cell division cycle associated 4)
- CDKN2D (cyclin dependent kinase inhibitor 2D)
- CEP57 (centrosomal protein 57)
- CFH (complement factor H)
- COX7A2 (cytochrome c oxidase subunit 7A2)
- CRISP1 (cysteine rich secretory protein 1)
- CRYZ (crystallin zeta)
- CYP2A7P1 (cytochrome P450 family 2 subfamily A member 7 pseudogene 1)
- CYP2W1 (cytochrome P450 family 2 subfamily W member 1)
- DAPK1 (death associated protein kinase 1)
- DDR2 (discoidin domain receptor tyrosine kinase 2)
- DUSP22 (dual specificity phosphatase 22)
- EI24 (EI24 autophagy associated transmembrane protein)
- ETV2 (ETS variant transcription factor 2)
- FBXL6 (F-box and leucine rich repeat protein 6)
- FBXO9 (F-box protein 9)
- FERMT2 (FERM domain containing kindlin 2)
- FGA (fibrinogen alpha chain)
- FJX1 (four-jointed box kinase 1)
- FOXI1 (forkhead box I1)
- FRS2 (fibroblast growth factor receptor substrate 2)
- HIC2 (HIC ZBTB transcriptional repressor 2)
- HLA-DRA (major histocompatibility complex, class II, DR alpha)
- HTR3A (5-hydroxytryptamine receptor 3A)
- IGHM (immunoglobulin heavy constant mu)
- ITGA8 (integrin subunit alpha 8)
- ITGAE (integrin subunit alpha E)
- KBTBD11 (kelch repeat and BTB domain containing 11)
- PACSIN3 (protein kinase C and casein kinase substrate in neurons 3)
- PMM2 (phosphomannomutase 2)
- PNP (purine nucleoside phosphorylase)
- PPIG (peptidylprolyl isomerase G)
- PRAF2 (PRA1 domain family member 2)
- PROS1 (protein S)
- PTK2B (protein tyrosine kinase 2 beta)
- PTPRC (protein tyrosine phosphatase receptor type C)
- RAD50 (RAD50 double strand break repair protein)
- RFC5 (replication factor C subunit 5)
- SCYL3 (SCY1 like pseudokinase 3)
- SLC27A3 (solute carrier family 27 member 3)
- SMC1A (structural maintenance of chromosomes 1A)
- SNCA (synuclein alpha)
- STK10 (serine/threonine kinase 10)
- TIPARP (TCDD inducible poly(ADP-ribose) polymerase)
- TMEM230 (transmembrane protein 230)
- TRIM13 (tripartite motif containing 13)
- ZRSR2 (zinc finger CCCH-type, RNA binding motif and serine/arginine rich 2)

Down-regulated or lower (188):
CNOT4, HNRNPC, CALR, ARSB, HADHA, COX5B, GNB3, FXYD3, GPATCH3, ANKRD36BP2, CDC123, DENND5A, C8orf44, JMJD6, ATP8B4, ANKLE2, ALOX12B, ANXA3, H2AC6, ARHGAP35, PAFAH1B3, SACK1E, APOA1, CD84, MRM2,
DYNC1H1, ANO10, C7, HAMP, ANKRD27, CARMIL1, EGFR, SCCPDH, ARL1, ARHGEF40, CES3, ADGRE3, ASGR2, ALOX5, H2AC4, ELMO1, TGFBR2, GINS3, GFI1B, CDC14A, CENPA, ATP6AP2, MEST, ACTB, OXCT1,
ETAA1, GUCA2B, DKC1, EIF4G1, ARFGEF2, MYL9, SATB1, FGFR2, BCL2, APAF1, BCAR3, CACNG2, FGF18, DAXX, CPA2, ASNS, DLX4, CLDN9, ZC2HC1C, FERMT2, DSCC1, GAS7, PEX11A, ADGRA2, GRK3,
CRYBB1, GPR25, ARL6IP4, FOLH1, TRIB3, H2BC5, GUCY1A2, FLJ11292, CD7, GABRG2, BTN3A1, AMH, CYP2C9, ANKRD12, ARHGAP26, TUBB6, CHRNA4, EED, CDC42EP3, COL5A1, ELK4, CDKL5, BAD, CCT5, COL4A6,
HTATSF1, ADAM22, TFDP1, BCL6, CENPC, BTD, EIF4EBP1, FUT2, DDOST, COA1, ALOX12, ANXA5, EML3, FRAT1, ADH5, GPLD1, RTL10, ARMC8, DPAGT1, GK, ACOT13, PIP4K2B, ATP2A3, ESYT1, COX6A1,
ABHD2, CACNG1, GORASP2, ADAM5, ANKHD1, ATP5MJ, TCERG1, RNMT, AAK1, H2AC8, CHI3L1, ATP6V0A1, DDX27, CDH18, ATP6V1D, IKBKE, CADM4, DNAJC1, ACTA1, TIMM17B, GARNL3, COX7C, ARHGDIB, LSR, BACH1,
C22orf31, FRAT2, CD86, ADCY1, RPN1, GSTA1, POP4, RSRP1, AMD1, CDC16, CASKIN2, CHD3, CIC, RETREG2, IL1B, CD47, PTPRC, GTF2A1, PSME2, GPX7, APPBP2, STAT5B, GNAS, CMA1, ELF5,
GABRA5, HOXC4, DUSP3, HROB, TRAM2, ALAD, ASB1, TLR5, FUBP1, DBN1, DEGS1, DCAKD, WASF3

Gene list: CPC017 MCF7 24H-zk 164015-10.0
